Organism: Homo sapiens
Source: Harmonizome dataset GEO Signatures of Differentially Expressed Genes for Viral Infections
Set type: virus perturbation
Association: gene-virus associations by differential expression of gene following viral infection
Measurement: gene expression by microarray

Increased expression (300):
IFI16, CYP7B1, SCML4, TIMELESS, LYVE1, GPR141, CXCL6, CCL4, IL6, HERC6, CHEK1, TNFSF14, INHBB, DAXX, CCR5, PAX2, ODAM, HLA-G, PIK3AP1, UPK3BL1, RIPK3, AOAH, CSTB, RPS20, CH25H,
GBP4, GTF2F1, ADAM8, IL2RA, EFL1, GADD45G, RNASET2, CD69, SLC25A24, SLFN13, IFIT1, LILRB3, TIMP1, GTSF1, PI15, PARP9, RIGI, TAF4B, WDFY1, XAF1, MOB3A, ADAMTS4, C1QC, EIF1AD, SPATS2L,
PDE10A, VCAN, INPP5J, PNP, COA5, GSDME, GBP2, ACOD1, TRIM25, MS4A6A, IQGAP2, CHIT1, ADAR, STAT2, LILRB4, PLEK, CAPN6, NAMPT, FZD5, CRYGN, MGAT4A, CD300A, CLEC5A, RSAD2, SLC36A3,
COX18, TMEM106A, EIF2AK2, IRF1, GNL3, TRIM21, PASK, FGL2, ATP1B3, NTN1, ASCC3, IL10, CCL5, GP1BA, ADAMTS1, TTC39B, UBE2G2, LRG1, HSH2D, MSR1, CCL2, GLA, IFI44, GBP5, PSME2,
LRRC61, DDX39A, JAML, COL5A2, TICRR, KBTBD2, MRGPRX3, OXSM, CSRNP1, RIOK3, HOXD3, MLKL, FOSL1, HLA-E, IFNB1, STAT1, CHD9, CALHM6, TMEM171, ADAMTS20, ADM, BMAL1, CSF1, MMP14, TENT4A,
IL7R, TTC9C, FAM3B, CACNB4, BCL2L15, SLAMF7, DDX19A, SOD2, TPST1, FAM241A, TRAF4, UMPS, PGF, FKBPL, PRMT2IP, FPR2, WNT9B, SELP, SLFN12L, APAF1, CCR9, XRN2, LITAF, VCAM1, ATP1A3,
SLC15A3, ITGA3, AIF1, CD2AP, DDHD1, IL18BP, BATF2, SIGLEC1, IFNG, MMP8, PSMA7, EIF2AK1, APOBEC1, SEC23B, INHBA, IDO1, CNTN5, CTPS1, LAIR1, HLA-A, FCGR1A, NOCT, RNF121, PARP8, CD8A,
CXCL10, RNF19B, SURF4, BMP2K, CENPE, SLC26A4, CPSF4L, GPR171, TROAP, GOSR2, STRA8, MYD88, AFTPH, NT5C3A, SPEM1, GPR35, SLC7A1, NFAM1, GBP7, YKT6, SAA1, DUSP2, CABP4, CLMP, VMO1,
ANKIB1, PRMT6, CD86, IFIH1, SNX10, TMC3, TRAFD1, TLR2, SERPING1, ART3, NUAK2, TRIM6-TRIM34, PSMA5, IGF1, TMEM37, SLCO4A1, RNF114, IL18RAP, BCL2L1, NMNAT1, KPNA3, IFIT2, ESD, PIGN, BIRC3,
CCDC88B, TNIP3, FFAR2, CDKN3, HOMER1, ISG15, RNF126, SLA, SLC29A3, SHFL, OAS3, SPMAP1, UNC13A, PLA2G4A, LY6E, LAT2, ROBO3, NOD2, GARS1, PLAUR, SUV39H2, TBC1D17, STING1, SFMBT1, MBOAT1,
SKA1, MPO, MPEG1, RNF144B, ACTR3, ASNS, YIPF5, SLC2A3, SGPL1, ST6GALNAC5, EFHD2, PML, EIF3C, DIS3, HDC, PIM1, KRT8, BORA, TIGAR, KLK3, C1orf116, LCN2, CAPZB, SLC11A1, MACROH2A2,
CYRIB, CTSZ, EDEM1, SLC75A1, GLRB, TUBB6, PPP2R2D, ARG2, MYRIP, SIGLEC9, NOL12, OR2V1, EMILIN2, FNDC3A, SHISA5, APOBEC4, RARRES2, ILRUN, PIN1, TINAGL1, MMP25, IL4R, FYB1, ARHGAP11A, CFB

Decreased expression (300):
LZTR1, PDGFA, TMED8, IGSF10, FARP2, RHBDL1, C5, CTNNAL1, EDARADD, NHLRC2, TSPAN18, JCAD, TNFRSF19, CTSF, CNN1, ABCA5, MTUS2, FHDC1, CDH16, KANK1, TMEM50B, CCNDBP1, EPB41L4B, TFF2, BAIAP2L1,
ARRB1, CSDE1, SYNJ2BP, EDNRB, ARMCX1, LRP2, CCDC92, ZNF322, MMGT1, SRPK2, MYH7, CNOT6, CFAP126, GPD1, INMT, RNPEPL1, PURG, FBLN5, CPNE5, MMRN2, KRR1, RCN2, WSCD2, ADH1C, FMO3,
PPP1R14A, ENPP6, ASPG, LY6G6D, CLEC4G, CPE, CA14, SOX4, SFTPA1, KANK4, TMEM144, TMTC2, HSPA12B, ZHX3, ANAPC11, DPP8, FAT3, NIPA1, PWWP2A, TTC21B, C1orf115, SLC5A3, NDRG4, MOB1B, FZD2,
WEE1, TM2D2, RAP1GAP, ATRN, SH3RF1, SKIDA1, HTRA3, NR1D2, SLC36A2, ZC3HAV1L, CFAP96, ACSL1, NOBOX, ADK, SLC23A1, ACAA2, IFT80, SCNN1B, SCUBE1, SS18, ATRNL1, PIK3R3, TMEM45B, CYP2F1, EGFL6,
AZIN1, ITK, DENND11, GSG1L, DGUOK, WNT10B, ZNF32, TRIL, TMEM59L, MAP3K21, PMP22, FAM135A, ADD3, CLEC1A, ELAPOR1, SLC6A9, PKD1, ABCD1, ANKH, SLC2A4, RORA, ANTKMT, CLSTN1, ARSK, PYGL,
MAP3K12, RNF145, DOCK1, IDH2, C11orf87, RPL8, FKTN, CAV2, GRID2IP, SERTAD2, LILRA5, CRYBG3, MSL3, MGLL, TEAD2, GLB1L3, WWTR1, IRS1, NLRP5, SCN2A, TMEM204, FTCD, RNF141, PFKFB2, CD59,
RELN, PPP1R14C, NGEF, HS2ST1, N4BP3, GATA3, ATP13A4, SLC2A13, PTPRM, WWC1, MUSTN1, VWA8, SCGB3A2, FMO5, PRKG1, VSNL1, ZNF799, MYB, WNT3A, KCNIP4, HFE, BBOF1, ITGA8, UQCRHL, MLXIPL,
FBXO10, RGS7BP, HSBP1, RNF167, PPM1L, XPO7, GUCY2D, C19orf53, ABCB9, SSPN, CCL21, SMYD3, SEC14L2, MGST1, FUZ, GAMT, PALMD, FKBP4, POLR3G, VTN, PIK3C2G, NOX4, SIRT3, AASS, PURB,
CHADL, PLA2G2D, APLNR, BCL7A, C12orf57, PATJ, RUSF1, ABO, APC, QSER1, SPAG16, PKP2, EMC10, CCNI, RPRM, BTBD2, CFAP20DC, STXBP4, MDH1B, SLC34A2, MFGE8, PDIA2, ME1, NDUFB11, TSPAN2,
EPB41L4A, SLC24A3, TXNL4A, LRRN2, NR2C1, CPA3, SOX11, FGFR4, ARHGAP12, TRIM65, DUSP14, RAB6B, GPR155, NPRL2, ROBO2, MYL6, SLIT2, SHH, PLXDC2, FGFR2, ALB, SNRK, GPT, TINAG, EPHX1,
WHRN, FRMD8, TMEM14A, IFT38, PAQR6, CDC25B, H2BC26, GOLM2, NUP210, DNAI1, CIT, GSTM5, NKX2-1, CCL25, SLC16A11, POGLUT3, FASN, RTN1, SLIRP, THRSP, COL14A1, MYO1B, TMEM25, BRME1, TLE5,
RASGRF1, UQCC4, MAPK3, CEBPA, SP5, PROZ, TMEFF2, PGM2L1, ASAH2, TSHB, NKAIN1, TMEM97, FOXJ2, TMEM150A, PAFAH2, CROCC, RNF187, MDH1, MCOLN3, BOLA3, KCNJ14, RPS7, MCF2L, IGDCC4, SNCAIP

Gene set: A-CA-04-2009(H1N1)MA_Day3_22532695_GSE36328
Study: GSE36328
Link: http://www.ncbi.nlm.nih.gov/geo/query/acc.cgi?acc=GSE36328
